BRD-A19500257_geldanamycin_SKBR3_3_h_0.12_um
Homo sapiens, Harmonizome dataset LINCS L1000 CMAP Signatures of Differentially Expressed Genes for Small Molecules

Set type: small molecule perturbation
Association: gene-small molecule associations by differential expression of gene following small molecule perturbation
Measurement: gene expression by L1000 assay

Increased expression (51):
1060P11.3, ADRB2, ANXA1, ARHGAP29, BAG3, COL11A1, COL8A2, CTH, CXCL14, DDIT3, DDIT4, DLC1, DNAJB1, FABP5, FGFR3, FHL1, FN1, HERPUD1, HSP90AB1, HSP90B1, HSPA1A, HSPA5, HSPA6, HSPA8, HSPB1,
HSPD1, HSPH1, ICAM2, KLF9, LYPD1, MAGEA12, MAGEA3, MAGEA6, MAMLD1, MAOB, MSLN, MT1F, PLOD2, PSAT1, PTX3, RHOB, RHOF, SEL1L3, SEMA3C, SFRP1, SOCS2, SPINK1, TOM1L1, TPD52, TUBB2A,
XIST

Decreased expression (46):
ALOX5, APMAP, AQP3, ARMCX2, CD24, CEACAM5, CEACAM6, CLU, CTSS, CYP4B1, DDX3Y, DNAJC12, EGR3, EIF1AY, FBXO21, GATA2, GATA3, GRB14, GSTP1, GULP1, HBB, HES1, IER3, IL1R2, LGALS3BP,
LTF, LYZ, MIR22HG, MMP9, MPO, NQO1, PCNA, PLN, RBP1, RPS4Y1, S100A11, SCGB2A1, SERPINB5, SERPINE2, SGCB, SST, TFAP2B, TFF1, TFF3, TGFBR2, TOX3
